# SOX2

Organism: Homo sapiens
Source: Harmonizome dataset CM4AI KOLF21J CRISPRi Gene Perturbation Atlas
Set type: gene perturbation
Association: gene-gene perturbation associations by differential expression of gene A following perturbation of gene B
Measurement: gene expression by RNA-seq

SRY (sex determining region Y)-box 2. This intronless gene encodes a member of the SRY-related HMG-box (SOX) family of transcription factors involved in the regulation of embryonic development and in the determination of cell fate. The product of this gene is required for stem-cell maintenance in the central nervous system, and also regulates gene expression in the stomach. Mutations in this gene have been associated with optic nerve hypoplasia and with syndromic microphthalmia, a severe form of structural eye malformation. This gene lies within an intron of another gene called SOX2 overlapping transcript (SOX2OT). [provided by RefSeq, Jul 2008] (NCBI Entrez Gene Database, 6657)

Increased expression (268):
RS1, TNNT3, CCL5, GJB1, APOA2, FAM90A1, OLIG3, MANSC4, ASB17, ASB12, TUBB1, OPRL1, FOXA1, PCDHB8, UGT1A8, ELAVL4, PVRIG, PRB1, GJA5, CD5, MYO7B, CHRNG, PLIN4, NANOS3, TNFRSF6B,
PRELP, NEU4, SSTR5, HBB, AVP, PRR22, CFAP54, CNDP1, SNAI2, DHRS9, NR2F2, NFE2, TMEM52B, AMPD1, MUC22, RFX6, HIPK4, TAL2, MYOM2, SLC39A5, F7, CACNG1, MGARP, GMFG, SLC28A2,
CRH, FABP12, F2, PSTPIP1, CIROZ, SEPTIN14, ALDOB, CLEC10A, ROPN1L, LDB3, DUSP8, STX11, SPATA31C1, FIMP1, ABCC11, SAG, CFAP65, HTD2, SMIM38, PNMA6F, CPNE8-AS1, IRF2-DT, LOC124906010, GLYATL1B, ARMH2,
CFAP107, CBY2, ALKAL1, DYNLT4, CCDC198, SPATA22, LY6K, CCDC92, HAPLN2, OR2A12, NR1I3, LRTM3, POLR2J2, RHOXF2, PRB4, MTNR1B, SLFN14, FAM170A, ZNF575, AWAT1, GDF10, IMPG1, HTR3C, GATA5, NDP,
DLK2, SOAT2, GPR85, CELA2A, GLIPR1L2, ATP2B3, SPDYC, ZNF436, DNAJC22, EDN3, PFN4, HSD17B13, S100A14, SPATA31A1, VNN2, MAP3K19, NT5C1B, NR5A1, CLEC1A, COX7B2, PRSS55, FIGLA, FCN1, SLC25A31, MORC1,
MBOAT4, PCDHGB4, LRRC43, GLYATL3, IL21R, GML, ADAM2, PDZRN4, CPA1, KLK3, SVOP, ITGB7, TCEA3, HK3, EPHA10, KCNV1, RBM24, HRCT1, HAVCR1, FAM177B, NIPAL4, CD53, CLEC4G, CBX8, ALDH3B2,
IFITM5, CLEC18C, VSTM1, PTGDR, ADAM20, SIDT1, WNT5A, IFITM10, GPR150, CCDC70, LY6G6C, HHIPL2, HOPX, PATE1, TMEM86A, CLMN, SULT1C3, MEIS1, ADAM21, NUTM2A, SLX1A, TBC1D26, PRR15L, NAT2, CAPSL,
LY6G5C, LOXL4, BPIFC, LMAN1L, RAI2, CCDC183, ALOX15B, GCNT1, AGAP6, RCAN3, ARPIN, ALKAL2, CLASP2, SCN11A, SETD7, TAX1BP3, COMMD8, PLCL2, COL6A6, CYP3A7, KCNH4, MOB3C, RASD1, CYP2C18, PLA2G10,
FAM181B, TNFSF13, OBSL1, GNAS, HLA-C, ZNHIT2, ARHGEF2, ABCC6, RNASET2, LYRM2, ADAM12, SCG2, KLHDC9, NPIPB4, ATP5MC2, ZNF141, HIF1A, THAP5, CYTH2, SOS2, RHBDL2, TPM1, COL1A1, TRMT44, DAND5,
SPMIP3, NYX, PRKN, PIGZ, BRMS1, DLG2, LPP, UTRN, GFRA2, ZNF865, LIPT1, TVP23B, DDX28, COPB2, DNAH12, WDR74, PPL, ARSD, CALHM6, SEC24B, SDHD, CFL2, BOLA3, SOX3, UBTF,
SEPHS1, HNRNPA0, NOMO3, DAG1, CCDC88B, USP25, CPT1A, METTL8, GNPDA2, UBALD1, JAGN1, EFHC2, COX18, ANO10, BIRC6, MMP16, GMIP, SRSF5

Decreased expression (132):
- ALDH1A2 (aldehyde dehydrogenase 1 family member A2)
- SCN2A (sodium voltage-gated channel alpha subunit 2)
- ADGRE3 (adhesion G protein-coupled receptor E3)
- TRIM17 (tripartite motif containing 17)
- SLCO2A1 (solute carrier organic anion transporter family member 2A1)
- PABPC4L (poly(A) binding protein cytoplasmic 4 like)
- CRTAC1 (cartilage acidic protein 1)
- FBP1 (fructose-bisphosphatase 1)
- EQTN (equatorin)
- C11orf16 (chromosome 11 open reading frame 16)
- EBF4 (EBF transcription factor 4)
- KRT17 (keratin 17)
- SLC22A6 (solute carrier family 22 member 6)
- MS4A12 (membrane spanning 4-domains A12)
- CIITA (class II major histocompatibility complex transactivator)
- SHISA3 (shisa family member 3)
- HSD3B7 (hydroxy-delta-5-steroid dehydrogenase, 3 beta- and steroid delta-isomerase 7)
- DUSP10 (dual specificity phosphatase 10)
- TMEM100 (transmembrane protein 100)
- CD86 (CD86 molecule)
- SP100 (SP100 nuclear body protein)
- TCIRG1 (T cell immune regulator 1, ATPase H+ transporting V0 subunit a3)
- TMIE (transmembrane inner ear)
- CRHR1 (corticotropin releasing hormone receptor 1)
- CPHXL2 (cytoplasmic polyadenylated homeobox like 2)
- MYADML2 (myeloid associated differentiation marker like 2)
- GPR179 (G protein-coupled receptor 179)
- IMPG2 (interphotoreceptor matrix proteoglycan 2)
- SPEF1 (sperm flagellar and cilia associated 1)
- AMN (amnion associated transmembrane protein)
- TUBA4B (tubulin alpha 4b)
- SPAG4 (sperm associated antigen 4)
- SAMD5 (sterile alpha motif domain containing 5)
- CABCOCO1 (ciliary associated calcium binding coiled-coil 1)
- SPDYE17 (speedy/RINGO cell cycle regulator family member E17)
- STOX2 (storkhead box 2)
- EFCAB6 (EF-hand calcium binding domain 6)
- PLD5 (phospholipase D family member 5)
- MNMIP1 (manchette microtubule inner protein 1)
- SS18L2 (SS18 like 2)
- PRPH2 (peripherin 2)
- PARP15 (poly(ADP-ribose) polymerase family member 15)
- NIPSNAP3B (nipsnap homolog 3B)
- PP2D1 (protein phosphatase 2C like domain containing 1)
- BHLHE41 (basic helix-loop-helix family member e41)
- PIWIL4 (piwi like RNA-mediated gene silencing 4)
- KCND1 (potassium voltage-gated channel subfamily D member 1)
- RNF19A (ring finger protein 19A, RBR E3 ubiquitin protein ligase)
- WDCP (WD repeat and coiled coil containing)
- UBE2J2 (ubiquitin conjugating enzyme E2 J2)
- RTN2 (reticulon 2)
- MT1X (metallothionein 1X)
- AK4 (adenylate kinase 4)
- SVOPL (SVOP like)
- BEX3 (brain expressed X-linked 3)
- GRK5 (G protein-coupled receptor kinase 5)
- MARCKS (myristoylated alanine rich protein kinase C substrate)
- NUDT16L1 (nudix hydrolase 16 like 1)
- MGRN1 (mahogunin ring finger 1)
- S100A13 (S100 calcium binding protein A13)
- NOP58 (NOP58 ribonucleoprotein)
- LRRC3B (leucine rich repeat containing 3B)
- ADAMTS2 (ADAM metallopeptidase with thrombospondin type 1 motif 2)
- DUSP19 (dual specificity phosphatase 19)
- MRPL18 (mitochondrial ribosomal protein L18)
- ZNF782 (zinc finger protein 782)
- AXIN2 (axin 2)
- FTO (FTO alpha-ketoglutarate dependent dioxygenase)
- UBA52 (ubiquitin A-52 residue ribosomal protein fusion product 1)
- ZNF597 (zinc finger protein 597)
- BATF3 (basic leucine zipper ATF-like transcription factor 3)
- TTBK1 (tau tubulin kinase 1)
- TIFA (TRAF interacting protein with forkhead associated domain)
- PON3 (paraoxonase 3)
- SCIMP (SLP adaptor and CSK interacting membrane protein)
- DNAAF3 (dynein axonemal assembly factor 3)
- MAPK1 (mitogen-activated protein kinase 1)
- TXNL1 (thioredoxin like 1)
- ARFGEF3 (ARFGEF family member 3)
- BEND7 (BEN domain containing 7)
- NCAPH2 (non-SMC condensin II complex subunit H2)
- QRSL1 (glutaminyl-tRNA amidotransferase subunit QRSL1)
- FLII (FLII actin remodeling protein)
- ATP8A1 (ATPase phospholipid transporting 8A1)
- MARCHF10 (membrane associated ring-CH-type finger 10)
- COL8A1 (collagen type VIII alpha 1 chain)
- CALHM2 (calcium homeostasis modulator family member 2)
- CACNG2 (calcium voltage-gated channel auxiliary subunit gamma 2)
- HGF (hepatocyte growth factor)
- GPHA2 (glycoprotein hormone subunit alpha 2)
- HEPHL1 (hephaestin like 1)
- EIPR1 (EARP complex and GARP complex interacting protein 1)
- PLK5 (polo like kinase 5 (inactive))
- RMDN1 (regulator of microtubule dynamics 1)
- DHCR24 (24-dehydrocholesterol reductase)
- PELI3 (pellino E3 ubiquitin protein ligase family member 3)
- C22orf39 (chromosome 22 open reading frame 39)
- DPYSL3 (dihydropyrimidinase like 3)
- BASP1 (brain abundant membrane attached signal protein 1)
- AKAP8L (A-kinase anchoring protein 8 like)
- MAP3K1 (mitogen-activated protein kinase kinase kinase 1)
- KIFC1 (kinesin family member C1)
- NDUFA9 (NADH:ubiquinone oxidoreductase subunit A9)
- KIF2C (kinesin family member 2C)
- STK32B (serine/threonine kinase 32B)
- THOC7 (THO complex subunit 7)
- LACC1 (laccase domain multifunctional purine nucleosidase 1)
- NPIPB6 (nuclear pore complex interacting protein family member B6)
- PRRT3 (proline rich transmembrane protein 3)
- BRI3 (brain protein I3)
- CD109 (CD109 molecule)
- KLHL13 (kelch like family member 13)
- TRNAU1AP (tRNA selenocysteine 1 associated protein 1)
- DMWD (DM1 locus, WD repeat containing)
- PCNX2 (pecanex 2)
- MAP1B (microtubule associated protein 1B)
- FKBP1B (FKBP prolyl isomerase 1B)
- PTGES (prostaglandin E synthase)
- IGSF3 (immunoglobulin superfamily member 3)
- ZDHHC16 (zDHHC palmitoyltransferase 16)
- MICA (MHC class I polypeptide-related sequence A)
- BMP6 (bone morphogenetic protein 6)
- SLC22A5 (solute carrier family 22 member 5)
- ITPR3 (inositol 1,4,5-trisphosphate receptor type 3)
- SRPK2 (SRSF protein kinase 2)
- GSE1 (Gse1 coiled-coil protein)
- SEC63 (SEC63 protein translocation regulator)
- CDH13 (cadherin 13)
- TPBG (trophoblast glycoprotein)
- AKR1C1 (aldo-keto reductase family 1 member C1)
- SLC13A5 (solute carrier family 13 member 5)
- ATP2B2 (ATPase plasma membrane Ca2+ transporting 2)
